Organism: Rattus norvegicus
Source: Enrichr library DrugMatrix
Set type: genes differentially expressed in rat or human cells and tissues after a compound
Resource: https://ntp.niehs.nih.gov/drugmatrix/

Up-regulated or higher (300):
Itm2c, Tceal9, Tmem9b, Timm17a, Psmg1, Cers4, Eif2b4, Mdh1, Ypel3, Cpt1a, Alpk3, Gstp1, Immt, Hmox1, Eif3g, Use1, Ramp2, Slc25a30, Fcgrt, Rab29, Zfp36l2, Idh3g, Git2, Pttg1ip, Tln1,
Penk, Mylk3, Tcp11l2, Tpt1, Pbld1, Mbd3, Mlycd, Ehd4, Fhl1, Rraga, Higd2a, Akap17a, Sesn1, Stradb, Cd36, Acaa2, Ciapin1, Slc4a3, Cox14, C1qc, Sult1a1, Nek7, Jade1, Csde1, Rhoa,
Sorbs2, Cisd1, Eef1g, Rps15, Bckdhb, Ppp2ca, Ppm1b, Usp14, Tmem126a, Nr1d2, Kansl2, Pnpla2, Tnip1, Bhlhe41, Echdc2, Adprhl1, Rab24, Aoc3, Ltap1, Arl6ip5, Rab11fip5, Atp6ap2, Wdr45, Stmp1, LOC100910973,
Ikzf5, Rpl10a, Ldhb, Wbp2, Agl, Cdv3l1, Psmd2, Nudt7, Afg3l2, Lgals3, Sod1, Rpl10, Clpx, Ptgr1, Tmed10, Acox1, Bcr, Dusp3, Psmc2, Coq10a, Coq7, Mrpl17, S100a4, Snx33, Apoe,
Ucp2, Ephx2, Ndel1, Cox18, Urod, Bag3, Herpud1, Entrep1, Mgp, Psma6, Psmd11, Retsat, Maf1, Anp32a, Ndufs7, Ube2b, Rita1, Crat, Cd63, Dlc1, Rad23b, Ttc1, Cops9, Jtb, Akr1a1,
Ndufb11, Ndufaf8, Phospho1, Cox6a2, Parm1, Pkig, Tmed9, Pyroxd2, Sumo3, RGD1564906, Tmod1, Plcg1, Plbd2, Cidea, Nr0b2, Mmrn2, Rpl29, Lamtor2, Urgcp, Ivns1abp, Hadhb, Fam174a, Tmcc2, Gda, Itpa,
Hbs1l, Glul, Palm2akap2, Btf3, Hprt1, C1h11orf58, Psmd3, Gpcpd1, Txn1, Pdk4, Rab11b, Vps25, Mrpl15, Bcap31, Itga7, Hspb6, Gpihbp1, Oas1k, RGD1561181, Ifngr1, Ap2m1, Pln, Nploc4, Slc25a20, Trappc6a,
LOC494529, Baiap2, Gpc1, Hfe, Prdx2, Tle5, Tagln, Cdc42, Fth1, Tcp1, Psmd4, Slc25a4, Txnip, Pmpca, LOC100125365, Alas2, Ldha, Gabarap, Rack1, Obscn, Npm1, Bzw1, Serping1, Ccl2, LOC685548,
Dus1l, Tubb5, Ap1s2, Actn2, Lamp1, Sorbs1, Cd14, Cx3cl1, Nedd8, Dcn, Eif4ebp1, Naxe, Tpd52l1, Atp6v1c1, Mrpl18, Cyp2e1, Rai14, Bri3, Gadd45a, Tnfrsf12a, Cops4, Nnt, Acadl, Ptp4a3, Trak2,
Gpx3, Hspb8, Vdac2, Pdk1, Fbxo6, C1qa, Mypn, Anapc5, Pdlim5, Arl2bp, Ndufa3, Decr1, Lmcd1, Nol3, Ybx3, Sparcl1, C1h19orf81, Prps1, Klc1, Csrp3, Pdrg1, Rheb, Golga7, Fdft1, Bfar,
Anxa5, Lrrfip2, Pitrm1, Klf9, Mgst1, Ivd, C1qbp, Tprg1l, Pkp2, Fgl2, Acadvl, Clpp, Hspb7, Acads, Ugp2, Cox5a, Exosc4, Cox17, Tmt1a, Slc25a3, Serf2, Tcea3, Slc40a1, Ephx1, Emc3,
P4hb, Guk1, Psme1, Nap1l4, Cyp4b1, Tmem50a, Irf7, RT1-Da, Bpgm, Rps3a, Selenow, Atp5mc2, Ppp1ca, Tyrobp, Prph, Stat3, Usp28, Xirp1, Alox15, Apol9a, Psmd12, Anp32e, Lrg1, Tmem82, Adi1

Down-regulated or lower (300):
Abi1, Acadm, Acat1, Acot13, Acsl1, Acss2, Acta1, Actr10, Adam10, Adora3, Ak3, Akap1, Akt1, Akt2, Alas1, Ankrd10, Ankrd13c, Apln, Apoo, Araf, Arhgap21, Atp1b1, Atp2b1, Atp5f1a, Atp5f1c,
Atp5f1d, Atp5mc1, Atp5pb, Atp5po, Banf1, Bmal1, Bola3, Btbd1, Bzw2, C1h19orf12, Casq2, Cav1, Cavin1, Ccdc141, Ccng1, Ccnt2, Cd1d1, Cd74, Cdc5l, Cep19, Chchd3, Chpt1, Chst10, Ckm, Clic2,
Cltc, Clu, Cnn3, Coa5, Col4a1, Col4a5, Col5a1, Col5a3, Col6a1, Col6a3, Comt, Cops6, Cox7a2l, Cox7b, Cox8b, Cpd, Cpeb4, Cpt1b, Cs, Cstb, Cxxc5, Cycs, Dcxr, Ddx6, Depp1,
Dhrs11, Dmac2, Dnaaf9, Dnpep, Doc2g, Dusp2, Dyrk2, Efnb3, Egln3, Eln, Emc2, Esd, Faap24, Fabp4, Fahd2a, Fam120a, Fblim1, Fez2, Fhl2, Galnt2, Gbe1, Gja1, Glod5, Got2, Gpsm1,
Gspt1, Hacd1, Hadh, Hdip1, Hhatl, HIAT1, Hibadh, Hk1, Hopx, Hspa4, Hspa5, Hspa8, Hspe1, Ibsp, Igfbp5, Inpp5a, Iqsec2, Irf2bpl, Kcna2, Kgd4, Kmt2b, Kmt5a, Lamb1, Larp4b, Ldb3,
Ldhal1, Lman1, LOC120102456, LOC690109, Lrrc4b, Ltbp4, Lum, Macrod1, Man1c1, Marchf6, Marcks, Mavs, Mccc1, Mcee, Mcrip2, Mdh2, Med10, Mef2a, Mgat3, Micos10, Mims1, Mmp15, Mpc1, Mrpl30, Mrpl41,
Mrpl42, Mrpl53, Mrps14, Mrps16, Mrps28, Mrps35, Mrps5, Mrps7, Mtus1, Mtx2, Mxd4, Myadm, Mybpc3, Myl3, Myo9b, Ncoa1, Ndrg4, Ndufa5, Ndufb10, Ndufb5, Ndufb8, Ndufs6, Ndufv2, Nexn, Nf1,
Ngdn, Nid2, Nlgn2, Nme2, Nptxr, Nr2f6, Nrep, Nudt4, P4ha1, Pabir1, Pacc1, Pacsin2, Park7, Pcbp1, Pcca, Pcdh19, Pcsk6, Pdia3, Pgam1, Pgk1, Pgm5, Phlda1, Phpt1, Pitpnb, Pkdcc,
Pklr, Plpp3, Plpp7, Plxnd1, Pmm2, Pnrc1, Popdc2, Ppargc1a, Ppif, Ppp1cb, Ppp1r14c, Ppp1r3c, Prc1, Prkar2a, Prkra, Psma4, Ptpn11, Pts, Pxdn, Qki, Rab5if, Rabl6, Raly, Ran, Rbbp7,
Rbis, Rbpms2, Rere, Rhot1, Rpl6, Rps11, Rtl8a, Rxrg, Schip1, Scp2, Sdcbp, Sdhb, Sdhd, Selenof, Serpinh1, Sert1, Slc12a7, Slc16a1, Slc2a4, Slc35f5, Slc38a2, Slc6a8, Smad5, Smap2, Snrnp27,
Snw1, Son, Sox18, Sparc, Spink8, Sptbn1, Srrm2, Stard7, Stau2, Swi5, Sypl1, Tagln2, Tardbp, Tbca, Tceal8, Tcf4, Tfrc, Tgm2, Tie1, Tigar, Timm10, Timm21, Timm8a1, Tmem256, Tmem38a,
Tmpo, Tnni3k, Tns1, Tob2, Tpm1, Tpm4, Trak1, Trappc10, Trim35, Tsc22d4, Tspan3, Ttn, Tuba1b, Tubb4b, Uqcrh, Vegfa, Vim, Wls, Wsb2, Xpo1, Ywhah, Zdhhc4, Zeb1, Zfand6, Zfp36l1

Gene list: Cobalt (II) Chloride-10 mg/kg in Saline-Rat-Heart-14d
